Organism: Homo sapiens
Source: Enrichr library LINCS L1000 Chem Pert
Set type: genes differentially expressed after treatment with a drug or compound
Resource: https://clue.io/

Up-regulated or higher (71):
CCDC85B, PRB1, CACNG4, DOCK6, FBXL12, ALMS1, ADH5, DLEC1, ATF4, EPOR, TRIM13, CACNB1, ARID5A, ZPBP, ANXA2P2, CAPN10, HSD17B11, CBLL1, FBXO9, RAE1, ERLIN1, CDH4, DYNLL1, SLC5A6, DNAH3,
ERAP1, ABHD4, CASP10, NPC1, CD40, CGGBP1, ITGA8, C2CD5, FAM13B, DYNC2LI1, ANXA2P1, CREB1, CDHR1, BCR, ADAM28, BMP7, MNAT1, CACNG5, AFM, ZNHIT1, ARHGAP25, C5, POLE2, APEH, DTX3,
HEMK1, EFCAB11, B9D2, ZRSR2, GREM2, ZNF839, CLDN7, AMACR, PHKB, EAPP, CDC42BPA, FOXD2, ATP2B1, CCL25, ALG12, ASRGL1, SNCA, ADAM10, GRID2, BEND5, EPAS1

Down-regulated or lower (52):
- NALF2 (NALCN channel auxiliary factor 2)
- NTRK2 (neurotrophic receptor tyrosine kinase 2)
- GPD2 (glycerol-3-phosphate dehydrogenase 2)
- BCL6 (BCL6 transcription repressor)
- SYNRG (synergin gamma)
- FGFR3 (fibroblast growth factor receptor 3)
- ADAMTS7 (ADAM metallopeptidase with thrombospondin type 1 motif 7)
- FGA (fibrinogen alpha chain)
- ADGRE3 (adhesion G protein-coupled receptor E3)
- AGGF1 (angiogenic factor with G-patch and FHA domains 1)
- ACO2 (aconitase 2)
- OR10J1 (olfactory receptor family 10 subfamily J member 1)
- DUSP26 (dual specificity phosphatase 26)
- GPX7 (glutathione peroxidase 7)
- PRPF18 (pre-mRNA processing factor 18)
- KLHL26 (kelch like family member 26)
- RREB1 (ras responsive element binding protein 1)
- SATB1 (SATB homeobox 1)
- RPA1 (replication protein A1)
- NUBP2 (NUBP iron-sulfur cluster assembly factor 2, cytosolic)
- EDA2R (ectodysplasin A2 receptor)
- PKLR (pyruvate kinase L/R)
- EIF4EBP1 (eukaryotic translation initiation factor 4E binding protein 1)
- KIAA0319L (KIAA0319 like)
- LDHC (lactate dehydrogenase C)
- CCDC92 (coiled-coil domain containing 92)
- EPHB2 (EPH receptor B2)
- CCND2 (cyclin D2)
- ATP2C1 (ATPase secretory pathway Ca2+ transporting 1)
- ITCH (itchy E3 ubiquitin protein ligase)
- H2AC8 (H2A clustered histone 8)
- AMH (anti-Mullerian hormone)
- HUS1 (HUS1 checkpoint clamp component)
- CNOT6 (CCR4-NOT transcription complex subunit 6)
- TOMM34 (translocase of outer mitochondrial membrane 34)
- OXCT1 (3-oxoacid CoA-transferase 1)
- MELK (maternal embryonic leucine zipper kinase)
- CALU (calumenin)
- KCND3 (potassium voltage-gated channel subfamily D member 3)
- NR2E3 (nuclear receptor subfamily 2 group E member 3)
- NR0B2 (nuclear receptor subfamily 0 group B member 2)
- EVI5 (ecotropic viral integration site 5)
- NR0B1 (nuclear receptor subfamily 0 group B member 1)
- KHSRP (KH-type splicing regulatory protein)
- KATNA1 (katanin catalytic subunit A1)
- REEP4 (receptor accessory protein 4)
- RPL18 (ribosomal protein L18)
- KAZN (kazrin, periplakin interacting protein)
- NPEPL1 (aminopeptidase like 1)
- DBI (diazepam binding inhibitor, acyl-CoA binding protein)
- BTD (biotinidase)
- CD320 (CD320 molecule)

Gene list: CPC011 A549 24H-BRD-K20168484-10.0
